PRKD3
Homo sapiens, Harmonizome dataset LINCS L1000 CMAP CRISPR Knockout Consensus Signatures

protein kinase D3. This gene belongs to the multigene protein kinase D family of serine/threonine kinases, which bind diacylglycerol and phorbol esters. Members of this family are characterized by an N-terminal regulatory domain comprised of a tandem repeat of cysteine-rich zinc-finger motifs and a pleckstrin domain. The C-terminal region contains the catalytic domain and is distantly related to calcium-regulated kinases. Catalytic activity of this enzyme promotes its nuclear localization. This protein has been implicated in a variety of functions including negative regulation of human airway epithelial barrier formation, growth regulation of breast and prostate cancer cells, and vesicle trafficking. [provided by RefSeq, Jan 2015] (NCBI Entrez Gene Database, 23683)

Link: https://ncbi.nlm.nih.gov/gene/23683
Set type: gene perturbation
Association: gene-gene associations by differential expression of gene A following perturbation of gene B
Measurement: gene expression by L1000 assay

Increased expression (250):
POSTN, HOPX, CPE, PI3, TSPAN7, EMP1, EMP2, ITGA6, S100A9, S100A8, TBC1D31, MDFIC, SPARCL1, TFPI, SERPINF1, IMPA2, AQP3, SPRR2B, MTUS1, SPRR3, SERPINB4, XIC, SUB1, CD14, LYZ,
SERPINB3, CD55, GSTA4, SPRR1A, SPRY1, CEP55, TCTA, GNAQ, SPRR1B, EPS8, PBK, PTCH1, TM4SF1, CRABP2, VPS28, PPL, MGP, DNAJA3, FZD6, SPINK5, SASH1, NCK1, S100A7, LMO2, SIRT3,
C1S, CTSH, LY6D, DNAJB6, KRT1, TMT1A, IFT57, GPC3, TMPRSS11E, SLC1A3, PLBD1, CCNC, POLE2, TSPAN6, CDKN2C, ME2, ABLIM1, DSG3, YME1L1, COL15A1, TMPRSS11D, PRKD3, LMO3, TSC22D1, ALDH1A2,
MAFB, C1R, TNFSF10, H1-10, SNX10, CANX, MALL, KIF20A, KIF14, CHKB, SLC24A3, PLSCR4, ST6GAL1, NMB, CD99, DEPDC1, SEPTIN6, COL6A1, TMEM267, PLK1, IDH3A, COL3A1, DOCK9, KIF18B, MAGEA12,
ZMYND11, ATAD2, PTK2, TMEM100, ARL5A, EHBP1, OLFM1, LEF1, KCTD9, ZEB1, DCHS1, PDE4B, ASPM, ITM2A, KRT13, COL6A3, NDFIP1, TYROBP, RHCG, ELP1, MPZL2, CLIP1, SYT17, EXOC5, BEX1,
DUOX2, TFAP2C, CCNA2, YES1, CEACAM7, ZMIZ1, TGM2, IRF8, S100A10, FGG, LAMP3, PANK3, COL5A2, HEATR1, LCN2, SMC2, NHERF1, ZNF185, FRY, MET, LAMA4, TACSTD2, TMEM135, CLCN3, LGALS2,
EMC2, CSRP3, SPON2, CHI3L1, KLK11, GMCL1, SEPTIN10, SERPINB9, S100A12, COPS7A, GTPBP8, CAV1, RIMS3, SCD, HMMR, TIMP3, GOLM1, DMD, SPC25, IKBKE, ABHD3, UBE2S, PCDH17, DIO2, CAV2,
MRPL42, RCOR1, CRK, SNX13, RPS6KA3, MRTFB, COL6A2, MAGEA4, PLP2, DLD, LIMA1, FCER1G, MREG, BUB1, ARHGAP12, NEK2, PLS3, RTN4, ITGB2, KLK13, SELENOP, ANOS1, GDE1, CHST2, CD93,
LPP, SUSD4, GLTP, SPRED2, CHI3L2, DCK, RUFY3, RNH1, CALML3, GNG12, CNOT6, THEM6, DLAT, LRP4, HMGCS1, ARG2, LYPD3, FCGBP, HSPA4L, TSPAN12, GPRC5A, LGALS13, DPY19L4, CDS1, SCEL,
CCL14, NPTX2, EMP3, FGFR3, SCAMP1, ERC1, CX3CR1, SELL, A2M, SLC25A46, PMM2, TMOD3, ALOX5, UBXN7, LIMCH1, SGPP1, CMTM6, PKP1, CXCL13, DERA, HPGD, TMEM70, WWOX, OIP5, NECAP1

Decreased expression (250):
EIF5A IFI6 THBS1 RPS4Y1 EREG NVL PCNA ISG15 AGTR1 RHOBTB1 PLAAT3 VNN1 RRAGD EIF1AY BBX VGLL4 KRT23 IFIT1 DNAJB1 OPTN CASP2 CAPN3 MME ALDOB IGLL1
FOSB COCH FTH1 AOC1 DKK3 CXCL12 GPR137B HERC5 DACH1 DYRK3 SCGB2A1 RPS27L FOSL2 FEZ1 IFI27 UROD IVNS1ABP GPX4 GOLGA8A ITGB4 ATP8B1 TUBA1A SLC12A2 RFTN1 PRG2
PTGER2 CHAC1 PLPP2 CUTA GOLGA8H LINC00623 DDIT3 ARMCX1 CDKN1A GREM1 DDX3Y PYCARD ZNF160 ALDH8A1 BCL2A1 QDPR AAMDC ALCAM EFHD1 MDK PHACTR1 P4HA1 ADH1C IER5 E2F2
QPRT PPIB C21orf91 MPO DEGS1 LIMK2 STK10 AKR1B1 DSE COMP GSDME CTSG TNFRSF10B VEGFC NPIPB3 VLDLR TTLL7 BAX SSR3 SCGB2A2 INHBA UGT2B4 LRRC17 SLC39A8 ZNF91
HOMER3 VCAM1 CHEK1 EIF2S3 G3BP1 PRTN3 KRT14 UFM1 MINK1 LRRC8D CRABP1 CST7 ZEB2 IFI35 CRYAB PPP1R7 IRX5 POLR2D BAMBI FABP1 RRBP1 HSPA6 IFI44 GSTO1 EIF4E2
AMIGO2 C9 MX1 CPB1 DERL2 SLC2A10 BRD2 YTHDF1 CTBP2 CYBRD1 GPX7 GSTM3 RPL10 STT3A CDC20 GRK2 MCOLN1 ARG1 XPNPEP1 IFIH1 TCEAL4 LSP1 EVI2A MGMT MBL2
CXCL2 COPG1 SMAD3 OASL IFIT3 COLEC11 RGS3 ZIC1 NUTF2 PBLD VPREB1 CNIH4 CDV3 LRP3 PHYH BIRC2 PIK3R1 GATA6 GBA3 ENPP1 ACP5 EFNB2 ARMC9 NEU1 GNG5
C1orf54 MFAP3L F3 AK4 LDB3 NOTCH1 TSPAN4 TDO2 KRT7 ELOVL1 QSOX1 BDH2 LGALS3BP STK38 ZNHIT1 MLPH TUFT1 MANBA AZU1 BPHL TPM2 HAL TIMP2 E2F3 AKIRIN1
ZBTB38 MCAM SLC35D2 MKNK2 DPEP1 LAMC2 COL11A1 CRP HAUS2 KRT20 PIK3CD PFDN5 GUCY2C VEGFA PPP1R1A PRSS8 FOLR1 TIMM22 AZGP1 LGALS4 PAK1 AUTS2 ZNF721 CUEDC1 LARP6
AREG ILKAP ADD3 TBX2 ADH5 SOX9 PSMB9 MAN1C1 ATP5MJ SUGCT PDE4DIP PPP1R16B ENPP4 SP100 JMJD6 TMEM140 AP1S1 OSBPL2 TUBA4A AHCY ARMCX2 GSTZ1 NPY CCL5 KDM5D
